RXFP1 knockdown 96h HA1E
Homo sapiens, Enrichr library L1000 Kinase and GPCR Perturbations

Set type: genes differentially expressed after knockdown, knockout, mutation or overexpression of the named gene
Resource: https://clue.io/

Up-regulated or higher (300):
DGCR6L, NINJ1, USE1, MARCHF5, SIGLEC8, ANGPT4, KLHL12, SDHAP1, GABARAPL3, PPIL2, SBNO2, COX4I1, LAGE3, NAAA, TBCD, CNOT8, WIZ, PRPF8, SMG9, PDGFA, CUL9, YIF1B, NDUFAF7, DUX4L8, GSTM2,
NRDE2, NCOA3, CCT8L2, UFL1, CACNA1B, PGP, DOK2, CCNI, H3-4, PDE4DIP, CCNO, ARMH3, RPL9, ZNF778, APAF1, MIA2, HLA-DRB6, SCN9A, TMEM183A, OR3A2, OCLM, CREBZF, ERCC8, FBXL8, NIPBL,
FGB, PPP2CB, AMHR2, CCDC85B, YWHAB, AGAP2, CD68, EDN2, TLE6, POLA2, RBM26, HSD17B8, ATP8B1, CYP4F8, DOK1, PKNOX2, PCBP3, PPAN, LRRC32, FPGT, UBE2B, RALGAPB, TYW1, DHX34, CELSR3,
IL18BP, RAB40A, GNB5, SLC35C1, POMT2, ZNF419, RNF121, CRYBA4, ANAPC5, IRAK4, AQR, SLC26A1, RTN2, ZNF783, INE1, CHTOP, SCAI, ARHGAP12, HRH2, FNDC11, RNF126P1, TICAM1, FAS, TCP10L, COL19A1,
SLC7A6, TSR1, PA2G4, BRD4, WDR55, TNFSF11, SDK2, PELO, EXOSC5, IREB2, PHEX, ZNF34, NR5A1, ZKSCAN5, CEP164, NOCT, ATF5, CXCR1, ANKRD12, TMSB15A, SLC49A3, CEP152, ZNF148, HOXD9, SEC24D,
RPL13A, IFNA2, SUPT7L, LINC02249, SNRNP35, TFEB, PRLH, ZXDC, ACACB, RAPSN, LINC01711, GPR137, TRAPPC10, MSR1, TAF5L, SLCO1A2, ZNF518A, VCPKMT, GSPT1, SEPTIN11, WIPI1, KNL1, UST, FBXO24, SLC16A8,
CBARP, NR1I3, MKNK2, PRKCQ, PSMC3IP, RPS10, CCR8, USP6, ACTA2, HOXB8, C2orf42, DIS3, AKAP8, CCDC22, PRKACB, HOXA7, UBAP2, TEX41, DLK2, HNRNPUL1, CSTF3, ZMAT4, PMPCB, PRUNE1, ITGA9,
CEP135, KMT2A, DTNB, SMIM8, DRD2, LOC100131510, RAX, RNASEL, ZC3H11A, OSBPL2, RPS25, LY6G6E, MLH3, MALT1, FAM90A1, KCNG2, GNB1L, MGAT5, SLC18A3, SLC43A3, CHAF1A, ZMAT5, MAGEB3, MRM1, ARSL,
STX4, LOC440434, LRPPRC, COQ8A, NDUFA7, PIK3R3, NCOA2, SLC1A5, C22orf31, EEF1A1, OXSM, ZNF426, KANK3, CLEC4E, KHDRBS1, MBL2, TTLL5, UBE2K, LHFPL6, RAI1, ZBED4, RAB27A, HMG20A, SEMA6B, XYLB,
ZNF227, MILR1, WDR25, PWP2, TOP3A, SART1, BCAN, NEURL1, ZSWIM1, GALR2, ARSA, PIP4K2A, CGRRF1, SLC24A1, HAPLN2, SPP2, ZNF205, MKRN7P, LTN1, HOXA2, SERGEF, MASP2, CDK13, FSCN2, ZFTRAF1,
MC1R, PPM1A, HILPDA, RPS18, PPP2R5D, LIMD2, ANKRD17, ACAN, MTNR1B, TTPAL, GIPR, CHD4, SCO2, B9D2, BCAP29, ATG2A, YARS1, POLRMT, ATR, CHRNA1, CRACDL, MIEF1, POU3F4, TTLL1, RPS29,
SETDB1, JAG2, DCAF13, SNRPB2, STAT3, TRMT13, NUMA1, CCDC92, NKIRAS2, SHH, GADD45GIP1, SH2D3C, MFAP1, ZNF335, RALGPS1, MED20, MRTFA, ADO, FN1, ATP2B3, PRPF39, HYDIN, IST1, DHRS9, ASCC3

Down-regulated or lower (300):
AADAC, ACRV1, ACTG2, ADAM18, ADAM20, ADAMTS20, ADCY10, AKAP9, ALDOAP2, AMELY, AMIGO2, ANKMY1, ANXA2, ANXA2P1, ANXA2P3, AOC4P, APPBP2, AQP7, ARHGEF16, ARHGEF4, ARL2BP, ARMC9, ART1, ATP8B2, AZGP1P1,
BCL7A, BHLHE41, BMPR1B, BORCS8, BTC, BTN2A3P, C10orf88, C3orf18, C3orf36, CA5A, CACNG1, CACNG4, CAMKMT, CAPN5, CAPNS1, CAV3, CCN2, CCT5, CD44, CD48, CEACAM6, CENPB, CNGB3, CNTNAP3B, COL13A1,
COPS6, CRX, CSF1R, CUX2, CYB5R2, CYP27B1, CYSLTR1, CYTIP, DDAH1, DDX43, DEFA6, DENND5B, DESI2, DMP1, DNAJC6, DPF3, DRAM1, EBI3, EBLN2, ECEL1, EFNB1, EIF4G3, ELAVL4, EML1, EPB41,
EPHA2, EPPIN, ERC2-IT1, EYA3, EZR, FAABTP, FAM66D, FETUB, FGF7, FKBP1A, FLJ11710, FUT9, G6PC2, GABRG3, GADD45A, GAGE1, GAL, GAL3ST1, GALNT7, GDNF, GNAT1, GNAT2, GPATCH4, GPR161, GRIA1,
GSG1, GTF2A2, GUCA1A, GUCY2D, GVINP1, H1-6, HABP4, HAGH, HCRT, HEPH, HGF, HHLA2, HLA-DPB1, HMGA1, HMGB1, HTR7P1, HYAL4, IFNA6, INTS6, ITGA6, KAZN, KCNA6, KCNH6, KCNK12, KDM8,
KHDC1L, KIAA0040, KIAA0485, KIF15, KIFC3, KRT24, LAMA5, LAP3, LARP6, LDLRAP1, LGALS4, LGR5, LINC01565, LOC646934, LOC79999, LUZP1, M6PR, MANBA, MAPK8IP2, MAST2, MBL1P, MED17, MED27, MINK1, MMP2,
MNX1, MRPS18C, MSH4, MUC3A, MUS81, MYCNOS, MYH13, MYLK3, NABP1, NCAPH, NCR2, NDUFAF5, NELFE, NFE2L1, NHEJ1, NIN, NLGN1, NLRP1, NOVA2, NPAS2, NPR2, NPTX1, NPY5R, NRG2, NSD1,
NUP153, NXN, OCM2, ODF1, OLFML1, ONECUT2, OR12D2, OR1D2, OR1F2P, OR2F1, OR2H1, OR5I1, OTC, P3H3, PAK2, PAWR, PAX3, PBOV1, PDLIM3, PERP, PHF2, PIK3CG, PIKFYVE, PLA2G3, PLBD1,
PLEKHM1, PNLIP, POU6F1, POU6F2, PPP1R2, PPT2, PRKD1, PRKD2, PSMB8, PSMD1, PSMD2, PSME2, PTCD1, PTGDR, PXDC1, PYGO1, RAMP2, RAN, RAP1GAP2, REEP2, RFPL3, RFTN1, RGP1, RHOF, RNF208,
RNPEPL1, RPL17, RPL21, RPL27, RPS3A, RRP15, RSU1, RUFY2, RXFP3, SCGB1D2, SCN7A, SGCA, SIRT2, SIX5, SKIL, SLC12A7, SLC1A6, SLC4A7, SLC52A1, SLC5A4, SLC66A1, SMAD9, SPTBN5, STIM1, STK17B,
SVEP1, SYNGR1, TACR1, TBK1, TBKBP1, TES, TFB1M, TFDP1, TM6SF1, TMC7, TMCC1, TMEM121, TMEM248, TNFSF12, TP53BP1, TPM2, TRAK2, TRBV10-2, TREH, TRIM10, TRMO, TRPA1, TRPM1, TRPM6, TSPO2,
TUB, TUBA1A, TYRP1, UBE4B, ULK2, URB2, VPREB1, VPS41, VSX1, WDR33, WRNIP1, XDH, ZBP1, ZBTB20, ZBTB39, ZIC3, ZKSCAN7, ZNF208, ZNF440, ZNF671, ZPR1P1, ZSCAN16, ZWINT, ZXDB, ZYX
